CPC014 PC3 24H-BRD-K69852452-10.0
Homo sapiens, Enrichr library LINCS L1000 Chem Pert

Set type: genes differentially expressed after treatment with a drug or compound
Resource: https://clue.io/

Up-regulated or higher (124):
- ADH5 (alcohol dehydrogenase 5 (class III), chi polypeptide)
- AK2 (adenylate kinase 2)
- AKAP8L (A-kinase anchoring protein 8 like)
- ANKRA2 (ankyrin repeat family A member 2)
- AP2S1 (adaptor related protein complex 2 subunit sigma 1)
- APOE (apolipoprotein E)
- ARHGAP33 (Rho GTPase activating protein 33)
- ARHGAP35 (Rho GTPase activating protein 35)
- ARID1A (AT-rich interaction domain 1A)
- ARIH1 (ariadne RBR E3 ubiquitin protein ligase 1)
- ATP11A (ATPase phospholipid transporting 11A)
- ATP5F1D (ATP synthase F1 subunit delta)
- BMP10 (bone morphogenetic protein 10)
- BMP2 (bone morphogenetic protein 2)
- C5 (complement C5)
- CALM3 (calmodulin 3)
- CAPRIN1 (cell cycle associated protein 1)
- CASP1 (caspase 1)
- CAST (calpastatin)
- CCND2 (cyclin D2)
- CD44 (CD44 molecule (IN blood group))
- CD93 (CD93 molecule)
- CLEC16A (C-type lectin domain containing 16A)
- CMAS (cytidine monophosphate N-acetylneuraminic acid synthetase)
- COPS8 (COP9 signalosome subunit 8)
- COPZ2 (coat protein complex I subunit zeta 2)
- CYP51A1 (cytochrome P450 family 51 subfamily A member 1)
- DCAF11 (DDB1 and CUL4 associated factor 11)
- DDX28 (DEAD-box helicase 28)
- DICER1 (dicer 1, ribonuclease III)
- DMWD (DM1 locus, WD repeat containing)
- DTNA (dystrobrevin alpha)
- DVL1 (dishevelled segment polarity protein 1)
- DYNC1LI2 (dynein cytoplasmic 1 light intermediate chain 2)
- EDEM3 (ER degradation enhancing alpha-mannosidase like protein 3)
- EHD2 (EH domain containing 2)
- EN1 (engrailed homeobox 1)
- ENPP1 (ectonucleotide pyrophosphatase/phosphodiesterase 1)
- EPOR (erythropoietin receptor)
- ERG (ETS transcription factor ERG)
- ESR1 (estrogen receptor 1)
- FBL (fibrillarin rRNA 2'-O-methyltransferase)
- FOXC2 (forkhead box C2)
- GRM1 (glutamate metabotropic receptor 1)
- HAVCR1 (hepatitis A virus cellular receptor 1)
- HIGD2A (HIG1 hypoxia inducible domain family member 2A)
- HNF4G (hepatocyte nuclear factor 4 gamma)
- HNRNPA3 (heterogeneous nuclear ribonucleoprotein A3)
- HSP90B1 (heat shock protein 90 beta family member 1)
- HSPG2 (heparan sulfate proteoglycan 2)
- HTR5A (5-hydroxytryptamine receptor 5A)
- IDH3B (isocitrate dehydrogenase (NAD(+)) 3 non-catalytic subunit beta)
- IGF1R (insulin like growth factor 1 receptor)
- IGFBP1 (insulin like growth factor binding protein 1)
- IGHM (immunoglobulin heavy constant mu)
- INTS9 (integrator complex subunit 9)
- ITGB2 (integrin subunit beta 2)
- ITGB3 (integrin subunit beta 3)
- JPT2 (Jupiter microtubule associated homolog 2)
- KCND3 (potassium voltage-gated channel subfamily D member 3)
- KDM4A (lysine demethylase 4A)
- KHDRBS3 (KH RNA binding domain containing, signal transduction associated 3)
- KIF5C (kinesin family member 5C)
- LAP3 (leucine aminopeptidase 3)
- LIG3 (DNA ligase 3)
- LMO4 (LIM domain only 4)
- LOX (lysyl oxidase)
- LY75 (lymphocyte antigen 75)
- MEIS3P1 (Meis homeobox 3 pseudogene 1)
- MELK (maternal embryonic leucine zipper kinase)
- MYOZ2 (myozenin 2)
- NABP1 (nucleic acid binding protein 1)
- NBR1 (NBR1 autophagy cargo receptor)
- NCR3 (natural cytotoxicity triggering receptor 3)
- NEU2 (neuraminidase 2)
- NOX4 (NADPH oxidase 4)
- NPBWR2 (neuropeptides B and W receptor 2)
- NPEPL1 (aminopeptidase like 1)
- NPTN (neuroplastin)
- NPTX1 (neuronal pentraxin 1)
- NPY (neuropeptide Y)
- NR2F6 (nuclear receptor subfamily 2 group F member 6)
- NRXN2 (neurexin 2)
- OGG1 (8-oxoguanine DNA glycosylase)
- PAX4 (paired box 4)
- PAX8 (paired box 8)
- PIGF (phosphatidylinositol glycan anchor biosynthesis class F)
- PKLR (pyruvate kinase L/R)
- PLCE1 (phospholipase C epsilon 1)
- PNLIPRP2 (pancreatic lipase related protein 2 (gene/pseudogene))
- PPCDC (phosphopantothenoylcysteine decarboxylase)
- PRCP (prolylcarboxypeptidase)
- PRPH (peripherin)
- PRY (PTPN13 like Y-linked)
- PSORS1C2 (psoriasis susceptibility 1 candidate 2)
- PTK2B (protein tyrosine kinase 2 beta)
- PTMA (prothymosin alpha)
- PTPN22 (protein tyrosine phosphatase non-receptor type 22)
- PTPRC (protein tyrosine phosphatase receptor type C)
- RARB (retinoic acid receptor beta)
- REEP4 (receptor accessory protein 4)
- REG1CP (regenerating family member 1 gamma, pseudogene)
- RHOV (ras homolog family member V)
- RPA1 (replication protein A1)
- RREB1 (ras responsive element binding protein 1)
- RTN3 (reticulon 3)
- SFI1 (SFI1 centrin binding protein)
- SLC14A2 (solute carrier family 14 member 2)
- SRCAP (Snf2 related CREBBP activator protein)
- SUB1 (SUB1 regulator of transcription)
- SYTL2 (synaptotagmin like 2)
- TACSTD2 (tumor associated calcium signal transducer 2)
- TAF4 (TATA-box binding protein associated factor 4)
- TAOK1 (TAO kinase 1)
- TBC1D1 (TBC1 domain family member 1)
- TCP10L3 (t-complex 10 like 3 (pseudogene))
- UBE2C (ubiquitin conjugating enzyme E2 C)
- UTP14A (UTP14A small subunit processome component)
- WASHC3 (WASH complex subunit 3)
- WNT7A (Wnt family member 7A)
- WSB2 (WD repeat and SOCS box containing 2)
- XBP1 (X-box binding protein 1)
- ZNF586 (zinc finger protein 586)
- ZSWIM8 (zinc finger SWIM-type containing 8)

Down-regulated or lower (130):
- ABCC3 (ATP binding cassette subfamily C member 3)
- ACAT1 (acetyl-CoA acetyltransferase 1)
- ACOT7 (acyl-CoA thioesterase 7)
- ACSBG1 (acyl-CoA synthetase bubblegum family member 1)
- ADCK2 (aarF domain containing kinase 2)
- ADGRB3 (adhesion G protein-coupled receptor B3)
- ADO (2-aminoethanethiol dioxygenase)
- AFM (afamin)
- AK2 (adenylate kinase 2)
- AKR1C1 (aldo-keto reductase family 1 member C1)
- AKT3 (AKT serine/threonine kinase 3)
- ALOX15B (arachidonate 15-lipoxygenase type B)
- AMACR (alpha-methylacyl-CoA racemase)
- AP1M2 (adaptor related protein complex 1 subunit mu 2)
- API5 (apoptosis inhibitor 5)
- ARAP2 (ArfGAP with RhoGAP domain, ankyrin repeat and PH domain 2)
- ARHGAP25 (Rho GTPase activating protein 25)
- ARHGEF40 (Rho guanine nucleotide exchange factor 40)
- ARIH2 (ariadne RBR E3 ubiquitin protein ligase 2)
- ARPP19 (cAMP regulated phosphoprotein 19)
- ASAP3 (ArfGAP with SH3 domain, ankyrin repeat and PH domain 3)
- ASB1 (ankyrin repeat and SOCS box containing 1)
- ATP6V1D (ATPase H+ transporting V1 subunit D)
- ATP9A (ATPase phospholipid transporting 9A)
- ATXN7L1 (ataxin 7 like 1)
- AURKA (aurora kinase A)
- B3GALT1 (beta-1,3-galactosyltransferase 1)
- BABAM2 (BRISC and BRCA1 A complex member 2)
- BCAT1 (branched chain amino acid transaminase 1)
- BECN1 (beclin 1)
- BHLHE40 (basic helix-loop-helix family member e40)
- BLCAP (BLCAP apoptosis inducing factor)
- BLNK (B cell linker)
- BLOC1S1 (biogenesis of lysosomal organelles complex 1 subunit 1)
- BNIP3L (BCL2 interacting protein 3 like)
- BRF1 (BRF1 general transcription factor IIIB subunit)
- C2CD2 (C2 calcium dependent domain containing 2)
- CACNB1 (calcium voltage-gated channel auxiliary subunit beta 1)
- CADM4 (cell adhesion molecule 4)
- CALM1 (calmodulin 1)
- CAPN9 (calpain 9)
- CAPNS1 (calpain small subunit 1)
- CAPRIN1 (cell cycle associated protein 1)
- CARMIL1 (capping protein regulator and myosin 1 linker 1)
- CASKIN2 (CASK interacting protein 2)
- CCDC33 (coiled-coil domain containing 33)
- CCL19 (C-C motif chemokine ligand 19)
- CCL5 (C-C motif chemokine ligand 5)
- CCN2 (cellular communication network factor 2)
- CD86 (CD86 molecule)
- CEP83 (centrosomal protein 83)
- CETP (cholesteryl ester transfer protein)
- CHD3 (chromodomain helicase DNA binding protein 3)
- CHD9 (chromodomain helicase DNA binding protein 9)
- CHIC2 (cysteine rich hydrophobic domain 2)
- CIITA (class II major histocompatibility complex transactivator)
- CIT (citron rho-interacting serine/threonine kinase)
- CLDN9 (claudin 9)
- CLN5 (CLN5 lysosomal BMP synthase)
- CLUL1 (clusterin like 1)
- CNOT4 (CCR4-NOT transcription complex subunit 4)
- COPB2 (coat protein complex I subunit beta 2)
- CPNE6 (copine 6)
- CROCCP3 (CROCC pseudogene 3)
- CSPG4 (chondroitin sulfate proteoglycan 4)
- CTNNA1 (catenin alpha 1)
- DAG1 (dystroglycan 1)
- DAXX (death domain associated protein)
- DDX3X (DEAD-box helicase 3 X-linked)
- DEGS1 (delta 4-desaturase, sphingolipid 1)
- DIAPH2 (diaphanous related formin 2)
- DLC1 (DLC1 Rho GTPase activating protein)
- EHMT1 (euchromatic histone lysine methyltransferase 1)
- EID1 (EP300 interacting inhibitor of differentiation 1)
- ELAVL1 (ELAV like RNA binding protein 1)
- ELF5 (E74 like ETS transcription factor 5)
- EMC9 (ER membrane protein complex subunit 9)
- ESRRA (estrogen related receptor alpha)
- ETS2 (ETS proto-oncogene 2, transcription factor)
- EVA1B (eva-1 homolog B)
- FBN2 (fibrillin 2)
- FBP2 (fructose-bisphosphatase 2)
- FBXO11 (F-box protein 11)
- FERMT2 (FERM domain containing kindlin 2)
- FGF18 (fibroblast growth factor 18)
- FGFR2 (fibroblast growth factor receptor 2)
- FKBP1A (FKBP prolyl isomerase 1A)
- FRMD4B (FERM domain containing 4B)
- GALR3 (galanin receptor 3)
- GATA2 (GATA binding protein 2)
- GFI1B (growth factor independent 1B transcriptional repressor)
- GFPT1 (glutamine--fructose-6-phosphate transaminase 1)
- GLP1R (glucagon like peptide 1 receptor)
- GMIP (GEM interacting protein)
- GNPDA1 (glucosamine-6-phosphate deaminase 1)
- GOLGA7 (golgin A7)
- GPATCH8 (G-patch domain containing 8)
- GRIN1 (glutamate ionotropic receptor NMDA type subunit 1)
- HCN2 (hyperpolarization activated cyclic nucleotide gated potassium and sodium channel 2)
- HESX1 (HESX homeobox 1)
- HIKESHI (heat shock protein nuclear import factor hikeshi)
- HNRNPH2 (heterogeneous nuclear ribonucleoprotein H2)
- HNRNPH3 (heterogeneous nuclear ribonucleoprotein H3)
- HROB (homologous recombination factor with OB-fold)
- INTS3 (integrator complex subunit 3)
- IQGAP1 (IQ motif containing GTPase activating protein 1)
- KDSR (3-ketodihydrosphingosine reductase)
- LINC00574 (long independently transcribed non-coding RNA 574)
- LSR (lipolysis stimulated lipoprotein receptor)
- LYRM1 (LYR motif containing 1)
- MAPKAPK2 (MAPK activated protein kinase 2)
- METRN (meteorin, glial cell differentiation regulator)
- NSG1 (neuronal vesicle trafficking associated 1)
- NUP133 (nucleoporin 133)
- OXCT1 (3-oxoacid CoA-transferase 1)
- PIN1 (peptidylprolyl cis/trans isomerase, NIMA-interacting 1)
- PSME2 (proteasome activator subunit 2)
- PTK2 (protein tyrosine kinase 2)
- PUM2 (pumilio RNA binding family member 2)
- RAE1 (ribonucleic acid export 1)
- RECK (reversion inducing cysteine rich protein with kazal motifs)
- RPN1 (ribophorin I)
- RRN3 (RNA polymerase I transcription factor RRN3)
- SMARCA4 (SWI/SNF related BAF chromatin remodeling complex subunit ATPase 4)
- SOCS2 (suppressor of cytokine signaling 2)
- STAT5B (signal transducer and activator of transcription 5B)
- TRIM2 (tripartite motif containing 2)
- UFM1 (ubiquitin fold modifier 1)
- ZC2HC1C (zinc finger C2HC-type containing 1C)
- ZNF862 (zinc finger protein 862)
